Set: CPC006 A375 24H-BRD-K73261812-10.0
Species: Homo sapiens
Database: Enrichr library LINCS L1000 Chem Pert
Set type: genes differentially expressed after treatment with a drug or compound
Resource: https://clue.io/

Up-regulated or higher (115):
HLF AAMDC ENTREP3 ADCY2 UBE2C WASHC3 MAIP1 COL8A2 SLC27A3 EI24 ADH5 NPEPL1 HHLA1 CCL25 DYNC2LI1 UNC93B1 DCAF10 DYNLT3 CDHR1 CDH3 RBM15B DAPK1 COL4A3 EIF5B MLX
CYP2W1 DDX31 C5 TBC1D13 PPP1R14B ARHGAP28 TOR1AIP1 SMNDC1 AKT1 FERRY3 CAPG FBXO9 PLCE1 ITGB5 SOS2 IFNGR1 GPD2 MAGOHB APOOL CYSLTR2 EIF2B3 AP2S1 DBH MVB12B KCNK5
ARID5A PCLAF ZNF329 CEP72 MNAT1 KCNMA1 DEFB1 AURKA NOSIP CRTC1 GRIK1 C2CD5 HSD17B11 CPD REEP4 ID2 ENDOU JPT2 IGHM JUN POLE2 EPOR EXOSC4 ASRGL1 CCDC91
ALG12 SPICE1 ASAP2 CBLL1 CEP76 HACL2 CDKN2D PPARG BCL2L14 BTF3P11 CROCC HSPA1L ZWINT UBQLN2 NPRL3 CCDC30 DNAJB4 CCND1 CPA4 YME1L1 SYNGR3 NPR2 ERLIN1 PRKAG2 ODR4
GRID2 ALDH3A1 DRD2 ANP32A ING1 ARHGEF3 TCF12 DOCK9 SIGLEC8 BICRAL INF2 COIL P4HA2 THAP11 ITGB1BP1

Down-regulated or lower (93):
- AAK1 (AP2 associated kinase 1)
- ABHD6 (abhydrolase domain containing 6, acylglycerol lipase)
- ACTB (actin beta)
- ACTR5 (actin related protein 5)
- ADGRB3 (adhesion G protein-coupled receptor B3)
- ADGRE3 (adhesion G protein-coupled receptor E3)
- ADGRE5 (adhesion G protein-coupled receptor E5)
- AJAP1 (adherens junctions associated protein 1)
- AMH (anti-Mullerian hormone)
- ANKRD12 (ankyrin repeat domain 12)
- AP4S1 (adaptor related protein complex 4 subunit sigma 1)
- APAF1 (apoptotic peptidase activating factor 1)
- ARL1 (ARF like GTPase 1)
- ATF7IP (activating transcription factor 7 interacting protein)
- ATP5MJ (ATP synthase membrane subunit j)
- ATP8B4 (ATPase phospholipid transporting 8B4 (putative))
- BCAT1 (branched chain amino acid transaminase 1)
- BMAL1 (basic helix-loop-helix ARNT like 1)
- C2orf72 (chromosome 2 open reading frame 72)
- C6orf62 (chromosome 6 open reading frame 62)
- CACTIN (cactin, spliceosome C complex subunit)
- CADM4 (cell adhesion molecule 4)
- CALCRL (calcitonin receptor like receptor)
- CALR (calreticulin)
- CASKIN2 (CASK interacting protein 2)
- CCL22 (C-C motif chemokine ligand 22)
- CCZ1 (CCZ1 vacuolar protein trafficking and biogenesis associated)
- CD24 (CD24 molecule)
- CD47 (CD47 molecule)
- CD81 (CD81 molecule)
- CD86 (CD86 molecule)
- CDC14A (cell division cycle 14A)
- CDK10 (cyclin dependent kinase 10)
- CDKL5 (cyclin dependent kinase like 5)
- CES3 (carboxylesterase 3)
- CHL1 (cell adhesion molecule L1 like)
- CLCN7 (Cl-/H+ antiporter 7)
- CLN3 (CLN3 lysosomal/endosomal transmembrane protein, battenin)
- CNIH1 (cornichon family member 1)
- CNOT6 (CCR4-NOT transcription complex subunit 6)
- COL4A6 (collagen type IV alpha 6 chain)
- COL5A1 (collagen type V alpha 1 chain)
- COPB2 (coat protein complex I subunit beta 2)
- CPNE6 (copine 6)
- CWH43 (cell wall biogenesis 43 C-terminal homolog)
- CYP2D6 (cytochrome P450 family 2 subfamily D member 6 (gene/pseudogene))
- DAXX (death domain associated protein)
- DEGS1 (delta 4-desaturase, sphingolipid 1)
- DKC1 (dyskerin pseudouridine synthase 1)
- DNAJC1 (DnaJ heat shock protein family (Hsp40) member C1)
- DNAJC9 (DnaJ heat shock protein family (Hsp40) member C9)
- DNTTIP2 (deoxynucleotidyltransferase terminal interacting protein 2)
- EGFR (epidermal growth factor receptor)
- EID1 (EP300 interacting inhibitor of differentiation 1)
- EIF4B (eukaryotic translation initiation factor 4B)
- ELMO1 (engulfment and cell motility 1)
- EP300 (EP300 lysine acetyltransferase)
- ERG28 (ergosterol biosynthesis 28 homolog)
- ETV5 (ETS variant transcription factor 5)
- FAM215A (family with sequence similarity 215 member A)
- FDFT1 (farnesyl-diphosphate farnesyltransferase 1)
- FERMT2 (FERM domain containing kindlin 2)
- FGFR3 (fibroblast growth factor receptor 3)
- FLAD1 (flavin adenine dinucleotide synthetase 1)
- GABRG2 (gamma-aminobutyric acid type A receptor subunit gamma2)
- GHR (growth hormone receptor)
- GPATCH3 (G-patch domain containing 3)
- GPLD1 (glycosylphosphatidylinositol specific phospholipase D1)
- GPX7 (glutathione peroxidase 7)
- GRK3 (G protein-coupled receptor kinase 3)
- GTF2A1 (general transcription factor IIA subunit 1)
- HES1 (hes family bHLH transcription factor 1)
- HNRNPL (heterogeneous nuclear ribonucleoprotein L)
- HROB (homologous recombination factor with OB-fold)
- KIFBP (kinesin family binding protein)
- MAN2B1 (mannosidase alpha class 2B member 1)
- NOP14-AS1 (NOP14 antisense RNA 1)
- OXCT1 (3-oxoacid CoA-transferase 1)
- PCM1 (pericentriolar material 1)
- PIP4K2B (phosphatidylinositol-5-phosphate 4-kinase type 2 beta)
- PTPRC (protein tyrosine phosphatase receptor type C)
- RETREG2 (reticulophagy regulator family member 2)
- RMC1 (regulator of MON1-CCZ1)
- RPN1 (ribophorin I)
- SACK1E (scaffolding CK1 anchoring protein E)
- SHC1 (SHC adaptor protein 1)
- ST6GALNAC2 (ST6 N-acetylgalactosaminide alpha-2,6-sialyltransferase 2)
- STAT5B (signal transducer and activator of transcription 5B)
- TFDP1 (transcription factor Dp-1)
- TGFBR2 (transforming growth factor beta receptor 2)
- TIMM17B (translocase of inner mitochondrial membrane 17B)
- WASF3 (WASP family member 3)
- ZC2HC1C (zinc finger C2HC-type containing 1C)
